Organism: Homo sapiens
Source: Enrichr library LINCS L1000 Chem Pert
Set type: genes differentially expressed after treatment with a drug or compound
Resource: https://clue.io/

Up-regulated or higher (44):
ABCC8 ACSBG1 ADM AHCYL2 AKTIP AOAH ARID4B ASMT ATP2B1 ATXN7L1 BAZ2A BTBD7 C2orf68 CACTIN CAD CASP6 CENPS CHIC2 CHRNG CLCN4 CLEC7A CLTB CRB1 CTRB2 DENND3
DNAJB5 DTX2 EIF5A GNB1L GPAA1 HK1 IDH2 IGF2R KIF20A KLF9 MAPKBP1 NOS3 NPRL3 NRG1 NUBP2 PIK3R4 QTGAL SUB1 UTP14A

Down-regulated or lower (38):
ABCA5, DCAF11, FBXO9, G3BP1, EGF, DPP4, ZNF91, HTR5A, ZNF83, HMOX1, ARID4A, YRDC, NEU2, DMD, PPP1R7, ABCA6, ZSCAN12, ZYX, SLC25A13, ASF1A, CYP2E1, GMNN, PHC1, ALDH18A1, FAM30A,
CCND2, COPZ2, EPHB2, CCDC22, PPP6R1, EIF4E, ZSCAN16, NISCH, KAZALD1, ZZEF1, BAHD1, EID1, DHRS7

Gene list: CPD002 PC3 6H-cyclizine hydrochloride-10.0
